Gene set: AE-36-GL26_0.01uM
Species: Homo sapiens
Database: Harmonizome dataset NIBR DRUG-seq U2OS MoA Box Gene Expression Profiles
Description: Dose=0.01uM, 2-(2,6-dichlorophenyl)-1H-indole-6-carboxylic acid quinolin-2-ylamide (Novartis, 66965677)
Link: https://pubchem.ncbi.nlm.nih.gov/compound/66965677
Set type: drug perturbation
Association: gene-drug perturbation associations by differential expression of gene following drug perturbation
Measurement: gene expression by RNA-seq

Increased expression (1):
THOC6
